Organism: Homo sapiens
Source: Harmonizome dataset NIBR DRUG-seq U2OS MoA Box Gene Expression Profiles
Set type: drug perturbation
Association: gene-drug perturbation associations by differential expression of gene following drug perturbation
Measurement: gene expression by RNA-seq

Increased expression (2):
PDIA4, SERP1

Decreased expression (4):
- DDX52 (DExD-box helicase 52)
- POGK (pogo transposable element derived with KRAB domain)
- USP28 (ubiquitin specific peptidase 28)
- DUSP28 (dual specificity phosphatase 28)

Set: AA-56-JY17_0.01uM
Dose=0.01uM, Carglumic Acid, Carbamoyl Phosphate Synthetase 1 (CPS1) Activators targeting CPS1 (Novartis, 121396)
Link: https://pubchem.ncbi.nlm.nih.gov/compound/121396
